# MARK2

Organism: Homo sapiens
Source: Harmonizome dataset LINCS L1000 CMAP CRISPR Knockout Consensus Signatures
Set type: gene perturbation
Association: gene-gene associations by differential expression of gene A following perturbation of gene B
Measurement: gene expression by L1000 assay

MAP/microtubule affinity-regulating kinase 2. This gene encodes a member of the Par-1 family of serine/threonine protein kinases. The protein is an important regulator of cell polarity in epithelial and neuronal cells, and also controls the stability of microtubules through phosphorylation and inactivation of several microtubule-associating proteins. The protein localizes to cell membranes. Multiple transcript variants encoding different isoforms have been found for this gene. [provided by RefSeq, Jul 2009] (NCBI Entrez Gene Database, 2011)

Increased expression (250):
LYZ, AKR1C3, FGFR3, SERPINA1, CDH1, JCHAIN, TACSTD2, CYBA, TSPAN8, CDKN1A, EIF5A, S100P, IFI6, GPX2, ACP5, AOC1, ALOX5, KRT19, IFI30, AKR1C1, TMEM176A, AKR1C2, EPCAM, DNAJC15, XCL1,
TMEM176B, PLBD1, CHN2, CSTA, HPGD, S100A4, VAMP8, H2AC6, IL32, APOBEC3G, ANPEP, FXYD3, ISG15, GPNMB, KRT18, SLC7A5, DLK1, CHAC1, TGFA, NTS, BIRC2, LGALS3BP, CST7, HNMT, CD9,
PERP, MYBL1, CXCL13, AQP3, BASP1, NKG7, CPA3, OLFM4, QPCT, COXFA4, MSMB, MARCKSL1, LCK, CD52, SDC1, LGALS4, VEGFA, LY6E, HMGCS2, RNASE1, POU2AF1, BCL2L1, CLIC3, SERPINB5, CCL5,
BLVRB, ZIC1, RNF128, PRF1, TMT1A, BCAS1, PHLDA1, GZMA, KRT23, GZMB, RNF167, SPINT2, CTSH, AGRN, TMEM106B, SCAND1, FKBP9, GSTP1, TNNI2, AMH, AZGP1, PYCARD, SLC67A1, PLPP3, GSTT1,
PTPRN2, JUP, PPIB, TAX1BP3, S100A11, GNLY, BIRC3, SOCS1, PLAAT4, AGR2, SAMSN1, LY96, CYCS, CD38, CLEC7A, ANXA4, CAPG, UCP2, GPX1, APOB, STEAP1, SULT1A1, NEFH, VCAM1, SFN,
TSPAN13, H1-2, ABHD11, BANK1, MT1F, TARP, RAP2A, ISG20, ALDOB, MDK, CXCL9, LTB, KLRK1, CTSC, C1QA, IDO1, H2BC12, SELENBP1, EXT1, SPON2, CD8A, SAT1, TUBB2A, CSRP1, GRN,
ANXA10, AGT, PRKCZ, GSDMB, SLC25A13, KCNJ16, ALAS2, TMSB15A, TENM1, MEST, LPAR6, MINK1, TM9SF3, LRRC17, CLDN3, SERPINI1, TBC1D9, PDLIM1, ADGRG1, NUSAP1, SPINT1, SLC14A1, AMIGO2, IFI35, TM4SF4,
GALNT3, SULT1C2, WDR45, GMPR, SNCA, IGFBP4, ABCC3, IRF9, RGS16, PGLS, ACTA1, SDC4, SPINK1, GCLC, TRIM8, TXNDC9, TSKU, CD69, VNN1, HSPA1A, MICAL2, GRIA2, SLC37A4, FCER1A, ALCAM,
PHLDA2, H2AX, SGK1, WDR13, CYP2J2, IGFBP2, EFHD2, KLRB1, MUC5AC, KRT8, NTRK2, KCNJ15, MAGEA3, ABAT, PLAAT3, ISYNA1, RAP1GAP, BLNK, PLIN2, FKBP1B, BIN1, CDC45, FZD5, TIMM17B, HBD,
TYROBP, TCIRG1, GUCY1A1, BCL7B, DDAH1, LST1, MT1X, CD58, COA3, PAH, PF4, CASP3, PARK7, IL17RB, PBLD, PTPRCAP, SELENOW, GZMH, ARF3, GUK1, ALB, PTGDS, HGD, CD96, DDIT4

Decreased expression (250):
ZNF281, PRKCA, SLC26A2, MFAP5, TCF4, GAS1, GPATCH8, RNPS1, SLIT2, KIF14, EMX2, ALDH1A3, PMP22, VCAN, ESR1, ARHGAP29, GUSBP3, DCTN4, ZW10, LOX, CGRRF1, AHCYL1, ECPAS, BLTP2, NVL,
SFRP4, RDX, DEFB1, CHRNA3, KCTD12, UBXN7, SRSF1, TIMP3, MEN1, RIOX2, PDZD2, AP1S2, LAMA4, MYB, SPOCK1, PRNP, NOTCH2, SPARC, HP, FOXD1, CAPN7, BCAT1, PI3, TFAP2C, FRS2,
CITED2, RASA4, CSDE1, FERMT2, EXOC5, AFF1, DAPK1, TENT5A, CALD1, MCOLN1, LCP1, FUBP1, PAPSS2, BMERB1, MPO, UBR5, SRPX, ME2, ST6GALNAC5, KPNB1, TMOD3, ST3GAL6, TWIST1, SET, MLLT10,
PEG10, ADH1B, HDGFL3, NDC1, IRS2, GARS1, OSMR, CLIP1, FZD6, SNAPC1, CRK, DDX21, SFRP1, CRABP2, DCUN1D4, HMBOX1, PHIP, C1QTNF3, MEX3D, FBN1, ZMYND11, BAALC, EIF4G1, DLD, F2R,
TACC1, ARHGEF10, NR1D2, PURA, ACAT1, JAM2, CELF2, MN1, CAPRIN1, RAB23, GNAQ, SMARCC1, DCP1A, GTF2H2B, NOP56, HSF2, PROM1, FBXW2, FNBP1, PJA2, SOAT1, CLEC11A, HTR2B, CCN2, PCDH9,
TMEM45A, COMP, PALS1, PAEP, ZEB1, OXTR, TAF9B, SERPINB2, ELP1, DLST, EFEMP1, QDPR, MOXD1, ARL6IP5, ADAM10, ELANE, CCL14, COL15A1, NDRG4, MEIS1, UBE2E1, GFPT2, PLSCR4, CILP, C14orf132,
FIRRM, EIF4B, GRWD1, PFKP, GLTP, MUC4, RAB11FIP2, WWTR1, RARRES1, GPHN, RHCG, GAB2, COL10A1, LTBP2, HAND2-AS1, AHSA1, CHIT1, ADAMTSL3, NNT, ASAP1, THBS2, CD1E, FASTKD5, NUDT21, TREM1,
CD200, NKTR, MINDY2, AGPAT5, CRTAP, RFX7, ACLY, ANTXR1, SCAMP1, CCP110, PRKAG2, CNN3, PRSS12, ACTA2, NBPF10, SACS, MTF2, PANK3, S100A7, KIF1B, CEP350, HLTF, RUFY3, BTG3, NKX2-1,
AHNAK2, PRELP, SETD5, FZD7, DPYSL2, RAD51C, SNHG14, BRD7, PODXL, RBM5, ENO2, ANP32A, ASRGL1, DKK1, MCM10, NETO2, HEATR1, UGT2B17, PDE4B, PHKB, NREP, TMX4, MBOAT7, GJC1, USP34,
FABP4, CNIH4, HNRNPM, PMAIP1, MRPS2, SVIL, CLDN8, BICD2, POPDC3, SPDL1, ODAM, NOTCH2NLA, CHEK1, TGFBR3, TMEM100, DENND5A, SIPA1L1, CREB3L2, KLF7, PNMA2, ALDH18A1, NPEPPS, TAF1A, HSPA4L, USP32P2

Link: https://ncbi.nlm.nih.gov/gene/2011
